Organism: Rattus norvegicus
Source: Enrichr library DrugMatrix
Set type: genes differentially expressed in rat or human cells and tissues after a compound
Resource: https://ntp.niehs.nih.gov/drugmatrix/

Up-regulated or higher (307):
Abi3bp, Acaa2, Acta2, Adam15, Adamts9, Adgre5, Akr1a1, Alas2, Alox15, Alox5ap, Amfr, Anpep, Anxa1, Apobec1, Apoe, Arap1, Arhgdib, Arhgef3, Arrb2, Atp1b1, Atp6v1a, Bcap31, Bpgm, Bri3, C1h19orf12,
C1qa, C1qb, C1qc, C2, C5ar1, Capg, Cavin2, Cavin3, Cbln2, Cc2d1b, Ccdc80, Ccl6, Ccng1, Cd37, Cd44, Cd53, Cd63, Cd74, Cdc42, Cdh1, Cdkn1a, Ceacam1, Cebpd, Cfl1, Chmp5,
Chst12, Cib1, Clec4a3, Cma1, Cnn2, Col2a1, Col4a1, Copb2, Cops9, Cotl1, Cox5a, Cpne3, Cr1l, Creg1, Cstb, Ctsf, Ctss, Cxcl12, Ddx27, Degs1, Dennd5a, Dgat2, Dhrs1, Diaph1, Dlc1,
Dnase1l3, Dohh, Dpp7, Dstn, Dusp2, Dusp7, Dynll1, Ehd1, Ehd2, Ei24, Esam, Ethe1, Evi2a, Exoc3l4, F5, Fabp4, Farsb, Fbh1, Fbxl5, Fbxo9, Fcgr1a, Fcgr3a, Fcgrt, Fcmr, Fcna,
Fermt3, Fgl2, Fhl1, Fkbp11, Flna, Fmnl1, Fth1, Gabarap, Gbe1, Gda, Ggh, Git2, Gja1, Glmp, Glul, Gnb1, Gp5, Gpihbp1, Gpsm3, Gpx3, Gpx8, Grn, Gsr, Gss, Gstp1,
Hck, Hmox1, Hp, Hsd17b7, Hspa5, Hspa8, Htt, Icam2, Id3, Ifit2, Ifit3, Ifngr1, Il16, Ilk, Irf1, Irf7, Irf9, Isca1, Isg20l1, Itgb2, Itm2c, Jak3, Jchain, Khk, Lamtor4,
Lat, Lcn2, Lcp1, Ldha, Ldhal1, Lgals3, LOC100910973, LOC120101643, LOC366772, LOC498277, Lrba, Lrg1, Lsp1, Lypla2, Manf, Map4k2, Ebf3, Marcks, Mat2b, Metrnl, Mgat3, Mgmt, Mif, Mkrn1, Mmp9,
Mpp1, Msrb1, Mtarc2, Myadm, Myh9, Nedd4, Nfe2l2, Nisch, Nkg7, Nme1, Nme2, Notch1, Npc2, Npy, Oas1k, Oasl, Ogfrl1, Ostf1, Pcolce, Pdlim1, Penk, Pgam1, Pgk1, Pglyrp1, Pik3cd,
Pitpnm1, Pla1a, Plac8, Plbd1, Plpp3, Ppif, Ppp1r18, Ppp3ca, Prex1, Prf1, Prg2, Prr13, Psmb10, Psme1, Psme2, Ptpn11, Ptpn18, Ptpn6, Ptprj, Pttg1ip, Rab11a, Rab27a, Rab29, Rab8b, Rac1,
Ralb, Rapsn, Rasa3, Rassf5, Rbpms2, Rgr, Rhoc, Rhog, Ripk3, Rnasek, Rnasel, Rnf10, Rnf114, Rsad2, RT1-Da, RT1-DMb, Rtl8a, S100a16, Samd9, Scamp2, Sdcbp, Sdf2l1, Selenop, Selenow, Septin1,
Septin5, Septin9, Serping1, Sh2d3c, Sh3bgrl3, Shisa5, Skap2, Slc16a3, Slc40a1, Slc48a1, Slc7a7, Slco2b1, Smap2, Smco4, Smpd1, Snx5, Sod2, Sp110, Sparc, Sptbn1, Stat3, Stk10, Stmp1, Stt3b, Tagln,
Tagln2, Taldo1, Tap1, Tbc1d2b, Tln1, Tmcc2, Tmed10, Tmem176a, Tmem43, Tmem50a, Tnc, Tpm2, Tpm4, Tpt1, Triobp, Tsc22d1, Ttyh3, Tuba1b, Txnip, Tyrobp, Unc93b1, Usp18, Vcam1, Vim, Vsir,
Vwf, Wdr1, Wipf1, Wsb2, Ybx3, Zfp36, Zfp36l1

Down-regulated or lower (293):
Abcb10 Abcb6 Actl6a Adora3 Aif1 Akt2 Alad Ampd2 Anp32a Anp32e Apeh Arf4 Arf5 Arhgap11a Arhgap4 Arhgap45 Arl4a Arl5c Asns Atad2 Atg101 Atg16l1 Atp5f1a Atp5mc3 Baz1b
Bcas2 Bnip3l Brd7 Brpf1 Btg2 Bzw1 Ca2 Calm3 Carhsp1 Cbx5 Ccna2 Ccne1 Cd36 Cd48 Cdc45 Cdca4 Cdca8 Cdipt Cdk1 Cdkn2c Cdkn3 Cdv3l1 Cenpt Chtopl1 Cic
Ckap5 Cks2 Clk3 Clk4 Cmpk1 Cox7b Cpeb4 Ctbp1 Ctcf Ctla2a Ctnnal1 Cxxc5 Cyb561a3 Cyb5a Dazap1 Dctpp1 Ddx39a Dek Dhrs11 Dido1 Dlgap5 Dnajc9 Dnttip2 Dut Eef1b2
Eif2s1 Eif2s2 Eif4e2 Eif5 Emb Espl1 Etf1 Ewsr1 Exosc7 Fam111a Fam120a Fam174a Fam89b Fbl Fbxo7 Fcnb Fem1b Fen1 Fn3k Gabpb1 Gars1 Gata1 Gclc Gins1 Glcci1
Gle1 Glod5 Gpcpd1 Gpnmb Gpsm2 Gtpbp2 Guk1 Gypc H1f0 H2ax H2az2 Haus4 Hdac1 Hemgn Hipk1 Hk1 Hmbs Hmga2 Hmgb1 Hmgb2 Hmgn1 Hnrnpa1 Hnrnpf Hnrnpm Ifrd2
Igfbp5 Ikzf5 Incenp Ints13 Kat2b Kcnn4 Kdelr2 Kel Kgd4 Kif15 Kifc1 Pnp Kmt5a Kntc1 Lig1 Lig4 LOC100912041 LOC120102456 LOC685548 Lsm14a Lsm5 Lyar Lyz2 Maf1 Mcm4
Mcm5 Mdc1 Memo1 Mier1 Minpp1 Mki67 Mmp14 Mrpl28 Mrps12 Mrps5 Mxd3 Mybl2 Myo1g Ncapd2 Ncaph2 Ndufa5 Nedd4l Net1 Nlgn2 Nop53 Npm1 Nup210 Nxt1 Orm1 Osbp
Pacsin2 Pank4 Pbx3 Pcbp1 Pck2 Pcna Phb2 Pkib Pnrc2 Popdc2 Ppm1a Ppp1r9b Prc1 Prdx2 Prdx4 Prkar2a Prpf39 Prph Prps1 Psmb3 Psmc2 Psmc4 Psmd5 Psme4 Pts
Puf60 Racgap1 Rack1 Ran Rb1 Rbbp7 Rbm10 Rbm3 Rfc3 RGD1563521 RGD1564906 RGD1565157 Rgs12 Rnps1 Rpia Rpl10 Rpl10a Rpl12 Rpl21 Rpl23 Rpl32 Rpl39 Rpl6 Rps10 Rps11
Rps15 Rps17 Rps19 Rps20 Rps3a Rps6 Rps8 Rpsa Rrm1 S100a9 Sephs1 Serbp1 Sf3b2 Sfpq Slc16a1 Slc30a9 Slpi Sltm Smc3 Snw1 Sod1 Son Srd5a3 Srgn Srsf11
Srsf5 Stk38 Stmn1 Stradb Sub1 Supt16h Syvn1 Tacc3 Taf4 Tardbp Tbca Tcf19 Tcp1 Tcp11l2 Tes Tfrc Tjap1 Tlnrd1 Tmem14c Tmem256 Tmpo Top1 Tprg1l Trak2 Trim28
Trir Tubb4b Tubb5 Uba2 Ubl4a Uqcrh Urod Usp33 Usp7 Vdac3 Vps51 Wbp2 Xpo1 Xpo7 Ypel4 Yrdc Ywhah Zfand6

Set: Ifosfamide-143 mg/kg in Saline-Rat-Bone marrow-1d
